Organism: Homo sapiens
Source: Enrichr library LINCS L1000 Chem Pert
Set type: genes differentially expressed after treatment with a drug or compound
Resource: https://clue.io/

Up-regulated or higher (96):
AK4, NPL, KIAA0319, IGF2R, NRXN2, PPIA, PVALB, NPR2, PPFIBP2, KLK13, SHTN1, TADA3, SLC29A1, ATP6V0A1, IBTK, NPEPL1, NR4A2, KCND3, ADCK2, DTNA, F3, LAPTM5, ITIH4, DTX2, TEAD3,
OGT, REEP4, PVR, NUDT2, IDH3B, HNRNPR, TMEM161A, NR3C1, RPA1, IQCH, NELFCD, PRR16, KBTBD11, HUNK, DICER1, LOXL2, PKLR, TM4SF1, PGGT1B, STAMBP, COX7C, ARHGAP22, NCAPD2, WNT7A, RIMS2,
SLC5A6, HSPA1L, RBM42, TMEM156, NOS2, WSB2, IGFALS, PROM1, ATOSB, PPWD1, CYBB, C6orf62, RREB1, NR4A3, CYP2W1, WFDC8, DNASE1L2, IFNW1, PTMA, ID4, KRT5, EID1, ANK1, ALDH3A2, NR3C2,
PRDM16, IDUA, OR10J1, NR2E3, NFATC4, ARHGAP19, ITCH, KAZALD1, HAVCR1, LOX, NSUN6, LILRA6, APOA1, ZFAND5, CBLB, LDB3, CNOT1, L1CAM, CPA2, PPP1R7, APOOL

Down-regulated or lower (179):
CSTF2T, GRIN2C, SCP2, NUS1P3, ADAMTS2, ATXN7L1, HCN2, CCL5, ADAMTS12, EIF2B3, MAPKAPK2, SESN1, CDON, CAPNS1, GPD2, CASP6, DNAH3, CDC25B, HDAC6, RHOV, STAT5B, DDX4, OSGIN1, FLAD1, EED,
DUS1L, AP3S2, CCNT2, COPS7A, AKR1C1, DDX3X, COL5A1, PSPH, FAM13A, CA12, FGF6, HBB, PPIL2, ZNF586, GFPT1, BTG1, AOAH, ABCD2, CD84, INHBE, GNAS, LSM5, GNPDA1, CNOT4, IGHM,
DHTKD1, CROCC, GABRA4, FUT7, ARHGAP25, IFNA2, CCN2, CEP83, DMAC2L, BHLHE40, ANKRD36BP2, COL10A1, HDGFL3, CASP3, GGCX, SPAG7, GOSR1, CA4, DDX19A, SH3BP5, CLDN11, GJB1, CA7, AQP1, COMT,
CTSD, NUP93, ARPP19, ACO2, ABCF1, BACE2, ZNF451, CARMIL1, STAT3, QTMAN, GBX2, SMNDC1, CES3, ASIC2, S100A13, ARPC2, ESPL1, AMDHD2, HFE, MTERF3, ASMT, EML3, CRYZ, ACSBG1, CSNK1A1,
KAT6A, ELAC1, PHGDH, AGRP, FCHSD2, EEF1E1, CASP10, SKIC2, BNIP3L, BAIAP2, IQGAP1, RXYLT1, DHRS12, CALM1, APOBR, CYP4A11, HOXD10, EIF1AX, AURKA, APOO, KHDC4, RECK, GDPD5, ARIH2, ANGPTL2,
CYP27B1, SLC25A14, HLTF, AIPL1, LYRM1, APEH, WASHC5, CTRL, LPGAT1, ZBTB3, ELF5, FGFR2, FGF20, TMCO1, EHMT1, B4GALT4, HSPH1, BABAM2, MELK, CDK7, BSPRY, METRN, CCT8, ABCA5, GABARAP,
ASPN, FUT3, GYS1, HIKESHI, FAM32A, GALNT2, EDA, ABCA6, CCDC33, OXA1L, AMACR, ALDH4A1, HAND2, CEP104, PPP1R17, HROB, DEPDC5, DNAJA3, PARP1, DOC2B, PWP1, FBXL6, HS3ST1, NGRN, ARHGAP33,
ADAM11, RUVBL1, ARID5B, GULP1

Set: CPC011 PC3 24H-idarubicin hcl-10.0
